Gene set: SLC25A12
Species: Homo sapiens
Database: Harmonizome dataset LINCS L1000 CMAP CRISPR Knockout Consensus Signatures
Description: solute carrier family 25 (aspartate/glutamate carrier), member 12. This gene encodes a calcium-binding mitochondrial carrier protein. The encoded protein localizes to the mitochondria and is involved in the exchange of aspartate for glutamate across the inner mitochondrial membrane. Polymorphisms in this gene may be associated with autism, and mutations in this gene may also be a cause of global cerebral hypomyelination. Alternatively spliced transcript variants have been observed for this gene. [provided by RefSeq, Apr 2012] (NCBI Entrez Gene Database, 8604)
Link: https://ncbi.nlm.nih.gov/gene/8604
Set type: gene perturbation
Association: gene-gene associations by differential expression of gene A following perturbation of gene B
Measurement: gene expression by L1000 assay

Increased expression (250):
LGALS13, RPS4Y1, NAT1, ADI1, FCGBP, SERPINE2, CLCA1, CPVL, CDCA4, ASH2L, TMT1A, H2AZ2, INSIG1, DCK, PRKAR2B, HOXC6, ITM2C, PLPBP, CDKN2C, PSMD10, DCXR, PLEKHF2, LY86, ABHD10, APOC1,
RGS10, ITGAE, ACAT2, EMP3, ERLIN2, SLC26A3, STK10, VCAM1, PITPNC1, MAT2B, CHPT1, PLA2G2A, ZBTB18, PRR7, TMEM38B, SUB1, NEK4, TPK1, FKBP14, NHERF1, LZTFL1, KDELR3, PITX3, MS4A6A, NUP85,
CASP10, CD3D, PTTG1, TDP1, PAQR3, NPTX2, UGT2B17, PSME1, CETN2, DLGAP5, SORD, THBS1, PTP4A2, NIPSNAP2, AOC1, PPP2R3C, TXNDC9, MYB, IKBKE, PRPF4, NAV3, APOC2, TMEM14B, POLE2, BLTP2,
COX16, PCTP, SLC35A5, IGFBP2, BIRC5, SULT1B1, ADORA2B, COPS4, SEH1L, RPA3, ZG16, EIF1AY, DDX11, GTPBP8, FABP1, BIN2, CD2, KDM5D, MDFIC, COMMD8, STEAP1, CRY1, PKIG, APOO, SUMO3,
RNF14, SPINK4, DHCR24, RARRES1, SIVA1, FABP7, AGA, TBC1D31, ADD3, TSPAN12, MRPS7, ST3GAL6, THAP12, LGALS2, BNIP3L, PPP1CC, MAD2L1, SSX2IP, CCNB2, OGFOD3, LOX, PRKACB, CD177, HMGB3, GPA33,
FAM3C, C1orf115, KRT19, SYNE3, AK4, EFCAB11, IFT52, KRT20, ZCCHC10, DOK5, CNOT8, SPA17, CALML4, THAP1, LSM1, MSMO1, TFF1, FLOT2, PEX2, GBA3, RAD51, SCD, RFK, NUSAP1, ECI2,
MUC2, TMEM183A, CSTA, UGT2B28, TMEM100, TBC1D9, ERAL1, ERGIC3, CCP110, FAR2, SLC2A4RG, GNAQ, SLC22A4, LIPT1, IFT20, EAPP, TMEM168, JPT1, VBP1, CDH6, ZDHHC6, IL2RG, NOL11, FCGRT, DSCC1,
RLIG1, LTA4H, CMPK1, CD48, SRGN, CD300A, HMGN4, PSMB3, TMOD1, LYZ, BATF3, PBK, UBE2N, NUP37, HMGCR, DPYD, SATB2, UGCG, C9orf40, CLDND1, MDK, FBXO3, TMEM14A, MED7, POLDIP2,
LRRC59, CTSK, MS4A12, ARHGDIB, EVI2A, DLEU1, ASNSD1, LCP2, PXMP2, GSTO1, ICAM2, ACTR6, RPL26L1, CLEC11A, ELOVL6, MACIR, NTAQ1, FECH, DAZAP2, GLRX5, WASF1, SLC4A4, TMEM158, CYCS, SAR1B,
RPS5, CRYBG1, AKR7A3, PLAT, ARPC5, RMI1, RMND1, CLCA4, BUB3, GUCY2C, COQ2, AAGAB, LPAR6, EIF4E, OLFM1, RWDD3, MAP2K6, FAM171A1, AKR7A2, NME7, HADHA, TAF5, NRN1, CASP1, TOMM22

Decreased expression (249):
AKR1C2, HSPA1A, APOD, XIC, NFATC3, S100P, AKR1C1, ACSL1, IFI27, IFI44L, MX1, NEAT1, CEBPB, TUBA4A, MGLL, SPINK1, FABP4, IER5, QPCT, IFI6, HOPX, CEACAM6, SIK1, GULP1, CHAC1,
FN1, MN1, SLC7A5, RGS5, ISG15, BRD4, PFKFB3, BTG1, DYNLL1, TRIB3, GNAS, AREG, KIF5B, HSPB8, FLNA, SORBS1, VWF, DES, IRS1, TENT5A, ANKRD11, SERPINB2, STK26, PON3, ZMIZ1,
BASP1, INA, PEG10, ECM1, IFIT1, RBPMS, PLXNB2, AKR1C3, MECOM, GSN, ADH1B, ID1, LRRFIP1, PKD1P1, CRYAB, MITF, CYP4B1, GADD45A, FHL1, DNAJA3, PTPRK, GAREM1, AMOTL2, CDKN1A, MVP,
JUP, CRISP3, KLF5, NPIPA1, AGR2, STC2, NFKBIE, ENAH, ARHGEF40, SLC3A2, MYH11, ACTG2, PPP1R15A, SLC38A1, CHD4, FGG, NOTCH3, OAS3, NRCAM, OAS1, FGA, PAX5, LY6E, GPX3, PPL,
S100A11, RBMS1, ETS2, RASGRP3, RND3, USP47, RHBDF1, ZNF281, TUFT1, MCL1, ASPH, SULT1C2, TNS1, SH3BGRL, JMJD6, AZGP1, TOX3, IFIT3, RIN2, CADM1, TSC22D2, CCND2, SRD5A1, LIMCH1, TBX2,
EGR2, DUSP4, KRT23, XAF1, FNDC3B, DIPK1A, EML3, PDE4DIP, KANK1, NIT1, FLRT3, RGS16, MACF1, ASPN, HERC6, SLPI, PLCB4, NAV2, OAS2, GDF15, COL4A1, ADIPOQ, TESC, INHBB, SMARCC2,
KLK5, TFPI2, CXCL5, PHACTR2, PHLDA3, PCDH17, COQ8A, GSTP1, MMP2, MTF2, SETBP1, GRIA2, EGR1, JMJD1C, TNNC1, ANXA3, MAP7, TGFB1, EREG, FGB, DOCK9, TCF7L1, ACADVL, STAT6, LGALS3BP,
DDX3X, SLC75A1, INPP4B, IGF2R, EPS8L2, SMTN, S100A9, KRT7, TSPAN8, PERP, IGF1R, TGFBI, MYC, SRC, AP3D1, HSPA2, MAF, GSE1, NOTCH1, PGC, GNG11, SEC62, A2M, TACC2, MET,
SEMA3C, PLEKHA5, ACTN4, TPSAB1, TLN1, STUB1, KLF6, ALAS1, FILIP1L, CHD9, DYNC1LI2, ORM1, SNAP25, ERMP1, KLHL41, TPM2, UBE2L6, FSTL3, ARNT2, MBNL2, TRIO, PLPP3, TIPARP, ZMYM2, GPNMB,
AUTS2, AMIGO2, MGRN1, INAVA, SERPING1, ZBTB16, PAM, IGSF3, SERPINE1, FOXO1, RNASE1, TNFRSF21, KIF13B, MEIS1, SLCO4A1, FAM50A, BCHE, PPP1R3C, IRS2, ATF4, AOC3, PHLDA1, SECISBP2L, PFKP
